Cell-essential genes in RERF-LC-Sq1
Homo sapiens, BioGRID ORCS

Genes with a Scaled Bayesian Factor (BF) greater than 0 were identified as fitness genes (hits) for this cell line in this CRISPR screen. The modified BAGEL analysis computed gene-level BFs by the sgRNAs by averaging them instead of summing them. A 5% FDR threshold was used.

Cells: RERF-LC-Sq1 (Lung Squamous Cell Carcinoma Cell Line)
Setup: Timecourse, 14 Days
Phenotype: cell proliferation
Library: Human CRISPR Library v.1.1 (CRISPRn, knockout, Cas9)
Format: Pool, negative selection
Genes scored: 17995
Analysis: BAGEL
Hit criterion: Score.1 (Bayes Factor) > 0.0
Study: Behan FM (2019), PMID 30971826

Hits (1583):
PRAMEF6, EIF3CL, SNRPB, HSPA8, SEC61A1, GGPS1, WDR77, SRSF3, NOP56, CRNKL1, ANAPC10, MCM3AP, SS18L2, TRAPPC3, SRSF1, INTS11, ATP6V1C1, PUF60, TRAPPC8, POLD1, PLK1, PHF5A, PHB2, PHB1, NPIPA5,
SNU13, NFE2L2, NEDD8, NEDD1, NCBP2, CIAO3, NAA50, MED4, MED11, MAK16, LSM5, LSM3, LSM2, LCE1E, KIF23, KIF11, IMP3, IARS1, HSPE1, HSPA9, HMGCS1, H2BC15, H2BC7, GTPBP4, GSPT1,
GRB2, GPN2, GPKOW, GINS1, FAU, CIAO2B, FAM86B1, EIF4A3, EIF3F, EIF3B, EIF1AX, EFTUD2, EEF2, EEF1A1, DTL, DNM2, DHDDS, DDX56, DARS1, CTDP1, CSE1L, CKAP5, CENPM, CDK9, CDK1,
CDC7, CDC27, CDC16, CCT6A, CCT3, CCNK, CARS1, BIRC5, BCL2L2-PABPN1, AURKB, ATP6V1A, ATP6V0D1, ATP6V0C, ARIH1, ANAPC2, ALG2, ACTR2, ACTR10, ABCE1, YRDC, YARS1, WEE1, UBL5, UBE2I, UBA52,
TOP2A, THOC2, SRSF7, SRSF2, SRP54, SRP19, SPC25, SPC24, SNRPG, SNRPF, SNRPE, SNRPD3, SNRPD1, SNRPA1, SMU1, SF3B5, SF3B3, SF3B6, SARS1, RUVBL2, RTF2, RSL24D1, RRM1, RPSA, RPS8,
RPS7, RPS4X, RPS3, RPS28, RPS23, RPS21, RPS20, RPS19, RPS18, RPS16, RPS15A, RPS15, RPS13, RPS12, RPS11, RPL7, RPL6, RPL5, RPL37A, RPL36A, RPL34, RPL32, RPL31, RPL30, RPL3,
RPL27A, RPL26, RPL24, RPL23, RPL21, RPL19, RPL18A, RPL17, RPL15, RPL13, RPL12, RPL11, RPA3, RGPD6, RBM14, RAN, RAD51, PSMC3, PSMB6, PSMB3, PSMA6, PSMA3, PSMA1, PRPF38A, PRPF31,
PRELID1, POLR3F, POLR3B, POLR2K, POLR2G, POLR2B, POLR2A, RRN3, PSMD13, RBX1, PLK4, PAK1IP1, NOP58, NAA38, EIF4E, NIFK, EIF6, PSMD6, POLR2C, ESPL1, COPB1, SF3A3, POLR3H, DKC1, TICRR,
MED20, EIF2B2, POLR3E, CHMP4B, POLR1F, RPL36, H3C13, RCC1, IGBP1, RPS14, DDOST, POLR2F, HEATR1, DBR1, XRCC6, RACK1, UXT, XAB2, RPL8, MED6, UFD1, MYC, GOLGA6A, KIF18A, HJURP,
TUBGCP4, CAPZB, ARPC4, ATP6V1B2, VPS25, POLR3A, MFN2, EIF3A, VCP, MARS1, RFC5, THOC5, RSL1D1, MCM7, PSMB4, PCNA, CPSF3, SF1, MAD2L1, DCP2, H2AC14, HNRNPL, NUTF2, DAD1, PPP1R12A,
WDR33, TRIAP1, PSMG4, YBX1, PSMA2, PPIL2, DDX49, MAGOH, ERCC3, PRMT1, RBMX, DTYMK, RPL10A, DHFR, LSM7, POLR3K, CLP1, OGT, TRMT112, PELO, GPX4, ALG1L1P, GMPS, CSTF3, COPS5,
HCFC1, ERH, CDC23, COPB2, SNAPC3, UBR4, PPP1R11, GINS2, PRELID3B, ALG1, CCT8, HNRNPK, LTO1, NUS1, POLA2, TIMM13, SNAP23, DHX9, CDC5L, NUP133, DYNC1I2, PSMD3, HAUS1, TSG101, EIF4A1,
ELOB, RPLP2, TRNT1, PRPF40A, GTF2B, DDX21, RPLP1, POLR2D, NAT10, ECD, LAS1L, NXT1, TUBG1, PRPF4, ZNHIT2, CHMP2A, TYMS, NPLOC4, PSMB5, PFDN6, CHEK1, MDN1, MCM2, AARS1, PMPCB,
ABCB7, TCP1, CFAP298, USP39, THOC3, NRDE2, WDR43, RPS5, KAT8, NARS1, CENPA, TSLIG1, SNRNP25, PCID2, ARF4, CFL1, PMF1, PFDN2, BYSL, CPSF6, TONSL, RANGAP1, CDC37, GTF2E1, WDR1,
MOB4, HSPD1, NSL1, NOP16, ANAPC1, GNL3, DHX15, U2AF2, EXOSC3, UPF1, ELL, POTEM, PRPF19, GUK1, SEC13, SUPT16H, MFAP1, ISCU, RBM25, PKMYT1, SF3B2, RPS24, HAUS6, TUBGCP6, TBC1D3F,
RPS2, ARL2, STX4, AFG3L2, SPOUT1, NAPA, GTF2E2, DCTN3, GTF2A2, RPF2, SNW1, BRD4, BUB3, EIF3D, HNRNPU, RRP9, CTCF, LSM4, GINS4, INTS9, PCBP1, NCBP1, CMPK1, RPA2, WDR75,
HNRNPH1, DDX54, PSMC5, WDR3, WDR36, PSMD11, HAUS7, EIF2B4, CNOT3, POP5, NSF, RIOK2, RPAP1, DUT, RCL1, CDC45, U2AF1, ABT1, ACO2, DDX47, BRF1, VPS28, SPDL1, RNF113A, PSMC4,
PSMB1, GPN1, SACM1L, CIAO1, IPO13, USPL1, CTR9, TSR2, VARS1, AAMP, SEH1L, RBM17, PSMC2, SMC1A, FARSB, SUPV3L1, NUBP1, TFIP11, CDC123, ANKLE2, BCAS2, DHX37, SFPQ, RIOK1, SDE2,
NUP88, MTBP, PAFAH1B1, SART3, SF3B1, TTC27, PSMA7, NSA2, NUP160, SCD, KANSL2, CLTC, GTF3C2, PREB, COPS6, CLSPN, DYNLRB1, LARS1, BRF2, UBE2M, PFDN1, INTS7, NUP93, VPS16, SNF8,
PWP2, RFC3, SSU72, SOX2, RBBP6, PSMB7, UTP18, TUT1, SKP1, QARS1, LUC7L3, PRMT5, DCTN6, MCM6, EIF2S3, H2BC3, TIMM23, TARS1, TUBGCP3, TOPBP1, PHAX, UTP25, SKA1, POLR2L, RBBP8,
MTREX, PPIL4, SCFD1, CLNS1A, PRIM1, DDB1, CENPW, EXOSC4, CCT7, DONSON, SNRNP200, RAC1, SLC35B1, COPA, RUVBL1, RPA1, SUPT5H, KPNB1, PTPN11, RPL18, UROD, TXNL4A, SNRPD2, SF3A2, RPS9,
RPL14, RABGGTB, PSMD14, PSMC6, PSMA5, PPP1CB, NUDT21, FARSA, EIF3I, DDX10, CCT4, CCT2, YJU2, ATP6V1G1, ATP1A1, ALG11, POLR3C, XPO1, USP5, TRAPPC1, ATP6V1H, PPP1R7, ATP6V1E1, MT1E, TUBGCP2,
VMA21, BMS1, ATP6AP1, HAUS4, RAD54L2, RRM2, RRP12, PSMD4, SNAPC2, POLR1C, EGFR, OSGEP, TP53RK, EIF2B3, DGCR8, KARS1, RPL7A, CPSF2, EIF4G2, NKAP, ARMC7, NOL7, SNRNP27, RAB7A, SNRNP35,
POMP, ATP5F1A, TBCD, SMC4, CCND1, POLR2I, NRF1, AQR, CDK11A, TUBA1B, CCNA2, CDC20, RPL27, UBAP1, UTP15, TIMELESS, PDCD7, UBA1, XRN2, URI1, RPS27A, ARCN1, RPL7L1, WDR82, HGS,
AKIRIN2, TOP3A, UPF2, SIN3A, CDK6, MED22, TUBA1C, PMF1-BGLAP, DHX16, ATF4, TARDBP, GRPEL1, RPL13A, ORC6, ATR, RABGGTA, PSMB2, TXNL4B, TNPO3, PRC1, METAP1, SRRM1, CENPN, CDC73, FBXO5,
TTC1, CDT1, GET3, SLU7, WDR18, XRN1, HAUS5, PRPF8, RPL38, RPP38, RPL35A, PDPK1, SLC39A7, PRPF38B, PPP1R10, SYS1, SOD1, SPRTN, SAP18, VPS37A, H2BC9, H2BC4, UTP20, MED31, RPL4,
POLE2, BANF1, ATP6V1D, UBTF, CENPE, CHMP6, SEC61G, PFDN5, UBA6, KIN, TAF1, SUPT6H, CHCHD4, ANAPC4, H2BC13, SNUPN, EXOSC2, NOL10, RPS10, ADAR, STRAP, EPRS1, HYPK, ACTB, SLC33A1,
HINFP, PABPN1, ISG20L2, CEP192, CRCP, BUD23, PIK3CA, MAT2A, PSMC1, PES1, ZNF407, RHEB, CSNK1A1, DYNC1H1, KRR1, SBDS, INTS2, RFC4, CUL3, SF3B4, PPP1R15B, PNPT1, DDX18, TIMM44, NUP85,
COPE, DHX8, RACGAP1, RPS6, WARS1, POLR2E, MCRS1, RAE1, DDX20, POLR1B, INCENP, PNO1, RPN2, GGTLC2, CHAF1B, NAA15, SF3A1, LYRM4, MCM5, GTF2F2, ERBB3, IPO11, TOE1, SSX4, CENPI,
DMAP1, COPS2, FECH, FSAF1, MZT1, PYROXD1, FIP1L1, NVL, MPHOSPH10, TOP1, POLD2, PSMD1, ARFRP1, DROSHA, ELOC, RNMT, TPT1, CRKL, KANSL3, MTOR, CCNH, ZNF335, RRS1, UGCG, ACTR3,
WDR70, SNAPC4, EIF3C, KCMF1, ATP6V0B, MAX, PABPC1, HARS1, GBF1, FCF1, TANGO6, YY1, TERF1, MED28, RRP1, EXOSC6, EIF1, SPCS3, NOLC1, SNRNP70, CDK7, ATP6V1F, RBBP5, EIF3M, H2AC16,
RARS1, PDCD11, POLA1, MIS12, EIF5A, TUBB, PRAMEF5, H2BC21, ALYREF, SNAPC5, SGO1, LCE1F, GAK, CTU1, RFC2, YAE1, SAP30BP, NCAPG, SDAD1, BRIX1, SNAPC1, THAP1, EXOSC9, SAMM50, GTF2H1,
DCTN5, NHP2, DHFR2, MED14, TRAPPC11, GOLGA6B, FTSJ3, DIMT1, RBBP4, RPLP0, PCF11, ZBTB11, PSMG3, POLD3, COPG1, TOMM40, RNGTT, H2AC15, DPH3, SLC4A7, TFRC, MVK, LGALS9, NPAT, ELP4,
DNAJA3, H2AC17, NOL6, KRTAP9-4, UBE2L3, LTV1, BUD31, GARS1, NUF2, MCM3, RASA4, KRTAP5-6, USP37, VBP1, MCM4, POLR1H, TUBGCP5, NIP7, ZPR1, CENPC, GABPA, AHR, ERCC2, SHC1, H3C14,
BCCIP, NUP205, RNF20, CDC26, DDX6, LAGE3, MMS19, INTS4, PGAM1, THOC7, EIF2S1, NUBP2, ELAC2, EXOSC7, TM9SF2, SRP68, ANAPC5, ALDOA, FBXW11, DDX59, HMGCR, B3GNT2, INTS8, OIP5, MED12,
NELFCD, GEMIN5, EIF2B5, ATP5MG, STXBP3, RPF1, TRAPPC5, NOM1, PPP1R2, RTEL1, RNPS1, ACTG1, STX18, PCYT1A, RNPC3, WDR7, EWSR1, NAA20, ADPGK, SETD1A, TRIM49D1, POTEG, NOL9, POP7, TOMM22,
SYMPK, DNAJC17, TPX2, CWC22, CCT5, VPS18, TRRAP, POLR2H, PPP2R1A, SMG1, EXTL3, MEPCE, TMA7, RABL2A, PRPF3, ERBB2, NLE1, RPTOR, USP36, ZNF830, PPIA, ERVW-1, PISD, SRCAP, PRPF6,
VHL, SPOP, PSMA4, ETF1, ABCF1, PPP1R8, H2AZ1, OPA1, MICOS10, AIFM1, RPP21, IMP4, NELFB, NCAPG2, CMTR1, NELFE, RPL23A, RTTN, NOC2L, COPZ1, ILF3, SLC25A38, ESF1, WDR5, WTAP,
TIMCC, CPSF1, ADSL, SNRPB2, DBF4, HDAC3, LSG1, LGALS9C, PPRC1, NUP214, DNAJC11, PSMD2, ATP2A2, HAPLN2, UBB, NGDN, NUP155, DDX46, VPS29, EIF3J, MED27, RPL35, DPAGT1, H3-4, XRCC5,
PSMD12, USP10, CFLAR, NCAPH, ESS2, SHQ1, SKA2, TMED10, SRPRA, GTF3A, POP4, BORA, MBTPS1, UBA2, DSN1, TIPIN, WDR12, IFITM3, MED9, HNRNPC, NOTCH2NLA, DCTN2, VMA22, NRBP1, NCAPD3,
SRBD1, THG1L, NAPG, POLE, ZNF236, MRPL34, SEM1, LCE1A, MAEA, PSMD7, KRTAP4-11, CENPL, LRRFIP1, NOPCHAP1, NOP10, PCBP2, SSB, NFYB, RBM39, PGAM4, THAP5, TRAPPC2, SMC2, TAF7, USP8,
HAUS3, SSRP1, PELP1, MRPL43, PRKRA, H2AC20, IMPDH2, NUP107, AHCTF1, TEX10, ANLN, NMD3, POP1, GGTLC1, DDX5, TIMM17A, FBL, SLBP, PDRG1, EEF1B2, TSR1, STIL, CSNK2B, ZBTB35, MRPL37,
RPP14, LSM6, GTF2A1, ZCCHC10, SASS6, H2BC8, RAD17, ALG14, DR1, MMS22L, EDC4, CDC6, BOP1, LARP1, GTF3C1, DDX41, TMEM258, NUFIP1, YKT6, UBE2N, RBSN, AFG2B, E4F1, GEMIN8, MRPS14,
DDX24, MED21, CCNL1, YPEL5, RPAP3, TXN, RFC1, POLR1D, STAG2, FAM32A, RRP7A, ACACA, CACTIN, ARPC2, RPL22, UBE2V1, ATP6AP2, GPN3, TAF6, EIF2S2, YWHAE, GINS3, RBMXL1, GTF2H2C, WBP11,
H2BC11, DEFB4A, THOC1, HAUS2, ZMAT5, RBMX2, TAF12, NDUFB3, NCAPH2, TUBB4B, DEXI, GTF2F1, RPS29, VPS35, HTATSF1, ELP3, TMA16, MCM10, STRIP1, EXOC3, MARS2, INTS3, HEXIM1, CCNYL1, WNK1,
ATP5F1B, DENR, KRTAP9-6, RBM42, UTP11, COX17, MRPL38, ZCCHC9, MED18, CDK12, CHAF1A, ZNF486, SON, YTHDC1, HMGB3, DUXA, PFN1, HUWE1, SMC6, RMP64, LCE2D, OSBP, TBL3, HMGA1, RIMBP3B,
ZNF574, NUP43, SPAG5, GCSH, BUD13, MLST8, MED17, ORC1, ZNG1A, ACIN1, UGT1A7, RPS19BP1, IK, DDX27, H2BC6, VIRMA, AATF, SPDYE1, PPP4R2, MAP1LC3B, KRTAP4-8, HSPA5, ZNG1C, AGAP6, EFL1,
BIRC6, NOL12, ARHGAP21, KRT8, TUBE1, DDX52, LEMD3, KNL1, TTI2, GAB1, CNOT7, NDC80, RBM8A, GTF2IRD2B, APC, UBE2D3, RRP15, ZNF705D, F8A3, MRPL36, SENP6, ANAPC11, KRTAP4-2, TLK2, NOP14,
LSM11, EEFSEC, UBA3, TACC3, EIF3G, ITGB1, IARS2, ZNF217, EIF3E, PRPF18, PLRG1, RTF1, MT1B, FDX2, SLC25A3, NOB1, BTAF1, LIMS3, RPAP2, H2AC6, GNL2, MRPS18A, UTP6, ZNF141, PSG5,
RBM12, ACTR1A, ZNF207, LLPH, DDX39B, PTK2, H2AC18, TTI1, FCGR1BP, KAT5, NACA, OTUD5, GNL3L, ELP5, NFYA, KRTAP5-1, WDR46, EIF5, HSCB, SRP14, VEZT, PPAN, ARID2, SLC9B1, EXOSC5,
URM1, GMNN, RER1, PPP4C, ATXN10, RNF40, EXOSC8, RBPJL, MRPS21, GOSR2, WDR25, UTP4, LMNA, ACTL6A, UQCRH, RPP40, EIF5AL1, COPS8, NUDC, RPL26L1, GPS1, DDX28, SUDS3, SMARCB1, PTP4A1,
SKP2, NELFA, RALBP1, NDUFAB1, RINT1, MRPS5, GNB1L, RBM28, DICER1, TFAM, BACC1, CCDC59, SSX2, DNTTIP2, ERCC6-PGBD3, DHX33, GAREM1, TIMM9, MED30, VMP1, RWDD4, AKR1B15, SAE1, SDHC, PMPCA,
PRDM10, RAB10, 729574, PSMG2, PABIR1, WDR48, MRPL50, KANSL1, TIMM10, COG6, IGLON5, GEMIN7, DAP3, DHX38, HBS1L, HNRNPA3, STT3A, CDCA8, CNOT9, FAR2, CHCHD1, TBCC, SMNDC1, MAGEA2, POM121C,
MRPL35, NOL8, NUP58, CINP, UBR5, DPPA3, SEC16A, BAMBI, LONP1, RAMAC, SMARCE1, H2AC12, TINF2, ALG13, SLC25A5, FAM25A, PKM, RNASEK, MTPAP, SEC63, SBNO1, RNF103-CHMP3, TRPM7, SMC3, HNRNPM,
PWP1, EXT2, CRCT1, DHX36, GNG5, ATP5F1D, MTHFD1, TBCE, PIK3C3, COXFA4, NAA25, LETM1, VDAC1, ISCA1, RALGAPA1, RMP24, ISY1, TM2D1, CEBPZ, CPSF4, VDAC2, NOC4L, DERL1, CDCA5, RFT1,
MYBBP1A, MRTO4, HAP1, BCL2L1, SINHCAF, YEATS4, SNRNP48, EBNA1BP2, COPS4, RICTOR, GART, DCPH1, CSTF1, NFYC, PNN, PTPN23, OTOP1, KLHL41, PGGT1B, RBM22, ALOX5, NUDT4, NUCLEOLIN, SUGT1, MAU2,
SFSWAP, PA2G4, ELP1, PPP2R3C, MRPL57, ANKRD11, LIMS1, GCSAML, SSR2, CIAPIN1, RPE, FAM168A, RBM19, TAS2R10, PPP6C, UQCR10, HAUS8, MIIP, CHERP, DGCR6, KIR2DL3, PNISR, CEP350, EGR2, SCGB1C1,
PRP4K, DIS3, COG2, OXA1L, DRD5, CENPK, DDX3X, MED26, RAD21, GOT2, AK2, KRTAP21-1, U2SURP, TAFAZZIN, KIF20A, TAF1C, EOLA2, DDX23, MTERF3, AK4, SHLD2, NIPBL, MRPL53, BRD1, MBTPS2,
FXN, UBE2H, URB1, RPP30, SLC35A2, VMA12, MRPL28, UBAP2L, TSEN2, NSMCE4A, TAF5, MCTS1, FNTA, ARHGEF7, CTAG1B, BAK1, RPAIN, PSG2, HSP90B1, LCE2C, MASTL, TRMT5, DHPS, CTDNEP1, CCAR1,
PRR13, LIN52, COX7B, SEC61B, IDI1, POLR1A, NMT1, GTF3C4, RPL37, NCKAP5L, EXOSC1, SLC25A28, SETDB1, ASCC3, MTMR6, DNM1L, ZFC3H1, BANP, ATP5PO, TMEM242, PRB1, NUP153, KCNJ9, SKA3, SLC38A2,
ZNF382, ZC3H13, FAM133B, ARNT, TGS1, EOLA1, TAF1B, RPN1, BRI3, EIF1AY, ILF2, SRFBP1, SCG5, GTF2H4, ZNF492, SRSF11, ING3, CD46, DSCR4, AP1S2, POTEJ, FKBP1A, VARS2, C2CD4D, TPRKB,
UBE2NL, ZC3H8, TTC4, ANKRD52, BCLAF1, FEN1, KMT2B, NPM1, TUBG2, ARGLU1, ACTR6, KTI12, CYFIP1, SYF2, NOP53, ATAD1, HYDIN, AURKA, TELO2, KDM2A, KIFBP, BTBD7, GMPPB, DENND10, IMMT,
ETFRF1, LIMS4, EAF1, SEC62, MRPL9, NCKAP1, HUS1, HYOU1, RPS25, CLPB, NUMA1, INTS10, H2AC7, MIB1, SACK1D, POMZP3, DPY30, H2AJ, RLIM, MT1A, MRPS34, CTPS1, SVBP, GUSB, ZBTB17,
COMMD3, USE1, MAP1LC3A, SSX5, INTS15, MRPL13, BNIP1, PALB2
